Organism: Homo sapiens
Source: KnockTF
Method: differential expression after knockdown or knockout of a transcription factor or cofactor; direction is not given

Most changed genes, in the source's order (499):
IFNE, FOXF2, TGFBI, PLGLB1, LOC100131726, PRDM1, APC2, ANKRD1, DEFA3, SLC2A14, ZNF804A, TTLL11, CNN1, AK7, CMYA5, MIR503HG, ANGPT2, CLCA3P, CCDC30, ADAM20, CTAG1A, FUT3, ASB2, IL2RB, NFATC4,
CD59, HPCA, SMAD7, SLCO1B1, LAMB2P1, IFI44, OR7D2, GRPR, ST20-AS1, CDHR3, ZC3H12B, SNX31, RDM1, KBTBD8, ITLN2, LONRF2, RNF112, GOLGA7B, OR51B5, MICAL2, NT5E, LAYN, KLHDC9, ANKAR, ZNF750,
CCNG2, LOC153910, LRP1B, SLC2A3, SLC22A25, NBPF22P, CYP39A1, ZNF649, ZSWIM5, TSKS, FLVCR2, IFIT2, TCP11L2, DHRS9, NRP1, FBLN2, ACTRT3, KRT37, YPEL2, FAM184B, DRD4, SGK2, TSPAN8, ROPN1, GPER1,
TEX21P, KLHL24, OOEP, CLEC11A, TEKT3, SLC22A16, FAM228A, TYMSOS, LOC100131551, IL6R, SPTBN5, PTPRR, NIPAL2, LANCL2, CLDND2, B3GALT6, DMRTA2, ZP3, MLC1, EHMT1, ATF7, PLA2G10, ADRB2, FREY1, SPDYA,
TNS4, ARHGAP31, CYP2C19, FGF18, SH3TC2, RBFOX1, KRT34, PAG1, LOC100131138, FGG, COL17A1, KCNN3, TADA2B, ZNF548, DAPP1, CORO2B, ZBBX, F2RL2, CECR7, IQUB, MGP, LOC100009676, RAB26, FGF7, IPO9,
P2RY6, FAM209B, ZNF416, CCDC13, ATP8A1, SERPINB8, MMP24, ZDHHC14, NCOA5, GJC2, KATNAL2, GPR183, PPM1H, CCR7, ZNF473, CCND3, FRS3, CREBRF, TAF7L, HBBP1, INSL3, WEE2, KPNA7, RALGAPA2, TMEM253,
WFDC11, RHOB, JUN, SIGLEC11, PGPEP1L, C17orf107, TIMM13, PDK4, TEX11, TAL2, CALCR, CASP4, KRTAP3-1, CDKL2, AKR1B10, SCNN1A, ZC3H6, HEY1, SLC2A12, RHEBL1, MYL4, SAXO2, ZNRF4, CEACAM22P, NT5C1A,
CCDC89, MPO, CRYBB1, CFAP70, DUSP19, MPP4, UGT3A2, CLEC3B, SLC26A4, ICAM5, ZNF69, SLN, CPT1C, C6orf141, TJP3, CYMP, PATE2, YPEL1, SLC7A10, COXFA4L3, WFDC5, OR6Y1, PIK3AP1, SP5, FBXO32,
KRTAP2-2, KRTAP4-9, PCMTD1, LOC100127983, SCCPDH, TEX12, PDCD4, HTR3E, ZNF425, DNER, AOC3, RDH16, NAT16, RAI2, SPINK13, AQP11, PIM1, RAB11FIP4, TEX36, CFAP77, SLC45A4, ZNF252P, ITGB3, ANKRD22, HOMER2,
SERPINE1, PELI3, MMP1, ASB5, HCFC1R1, ALDOC, UBALD2, MYH16, RNASE4, HYAL3, ADSS1, NUDT7, PTPN22, LOC100240734, H2BW2, STS, SCEL, TMEM178A, RPTOR, ZNF165, DKKL1, SPARCL1, ITGA2, LOC283663, LOC100144597,
RUMY1, ZNF431, CCDC92, BFSP2, TP53I3, FZR1, L1CAM, MORN5, POLN, ZNF91, JAKMIP3, TMT1A, TLCD2, ELF3, DBP, SLPI, KLF7, SH2D3C, WNT10A, NAALADL1, LOC100270746, P3H2, PEG3-AS1, GP6, SDHAF4,
ZNF480, SLC1A4, KCNN1, SOX12, C11orf86, ZNRF1, KCNJ11, IL4I1, CCR3, BTG4, CREBBP, AMY1C, MGAT4C, SLC25A35, CCDC85B, OCEL1, ZNF136, PER1, PAIP2B, RCBTB2, HRH4, ZNF189, EDN1, IL1RAP, NR2F2,
C11orf71, TLR3, GPR137C, NTN5, C2orf78, WIPI1, ANKRD52, ERAP2, RDH12, PTPMT1, H2AB3, IGFL2, DUSP7, RNF183, CD300LD-AS1, TBC1D26, PTGR2, MPP7, FOXD4, PHF21A, SOCS1, NABP1, SLCO6A1, TLR10, A1CF,
ZMIZ2, SEMA6A, EHD1, IGFL1, CTAG2, AP3B2, THSD7A, LOC202781, GARIN1B, C9orf72, PTGER4, SYCP3, RTP5, RHOXF1, KIAA0319, HBB, AKR1B15, TEX261, CHPF2, B4GALT4, TMEM31, EFHC1, KRT6A, PMM2, SLC36A1,
PAGE2B, KLHL41, C1QTNF4, RAB36, LOC100292680, SPON2, EDN2, THAP9, LOC100128640, HIGD2B, OR2Y1, OR4X2, FRAT2, RUMY4, FBXO24, NANOG, ZCCHC18, LDLRAD4, OTUD1, PAGE2, IL20RB, NTSR1, INSIG1, TTLL1, WNT4,
ANKFN1, LOC283050, QPCTL, GBP5, GAGE7, CIMIP1, LOC730227, NUDT2, LRRC23, NT5M, TMEM125, ZHX1, LOC100133612, IFIT3, TRIM49C, PRAMEF12, EML6, LOC256880, RSPH10B, SEMA3A, ZNF45, C1orf116, URB1-DT, GBA3, BTBD8,
TRIQK, IL21R, TAS2R10, SLC39A8, SLC2A4, WFDC8, ZFP69B, SGSH, TRAPPC6A, HSPB2, ZMYND12, MPL, ADCY10, NAP1L5, GARIN4, LCMT2, ATAD2B, CFAP44, ZNF180, HINT3, RWDD2A, LINC03040, DDIT4, LOC96610, ZEB1,
PKIA, PPIL6, OSMR, TMSB15B, JAK3, IL10RA, CPB1, ACOT1, SULT6B1, CCDC160, DGCR5, PYGO1, RRM2, C3orf52, GNGT2, HSD17B13, MAFB, WFIKKN1, DDIT3, EML2, LINC00520, DHH, KLF9, IL17F, CCL5,
CACNG1, EDNRA, TESK2, GRB7, LIN7A, LOC255512, SH2D1B, HYKK, ZNF276, ST3GAL2, CFC1, RUNX2, TREML5P, FUT2BP, PPFIBP2, MYT1, XDH, PACS2, KRT16P2, DLL3, SLC9A9, KLK1, LOC401052, MYL2, P2RX7,
WNT6, ZFAND2A, ADGRL1, GPR52, SECTM1, ZNRF2, ZBTB7C, HUS1B, ZNF239, CIMIP2B, CHRNA10, LHX1, ANKRA2, NOX5, AGPAT4, ABCA11P, CBFA2T3, UBA7, SLC67A2, TMEM130, DSCC1, PRMT8, ATP10D, NRAP

Perturbed factor: EZH2 (DataSet_03_334)
